CPD002 PC3 24H-mevastatin-10.0
Homo sapiens, Enrichr library LINCS L1000 Chem Pert

Set type: genes differentially expressed after treatment with a drug or compound
Resource: https://clue.io/

Up-regulated or higher (146):
- ABCF2 (ATP binding cassette subfamily F member 2)
- ABHD2 (abhydrolase domain containing 2, acylglycerol lipase)
- ABI2 (abl interactor 2)
- ACOX3 (acyl-CoA oxidase 3, pristanoyl)
- ADAM28 (ADAM metallopeptidase domain 28)
- ADD3 (adducin 3)
- ADH5 (alcohol dehydrogenase 5 (class III), chi polypeptide)
- ADRA2B (adrenoceptor alpha 2B)
- AFF1 (ALF transcription elongation factor 1)
- AK2 (adenylate kinase 2)
- AKT3 (AKT serine/threonine kinase 3)
- ALDH1L1 (aldehyde dehydrogenase 1 family member L1)
- ALDH3A1 (aldehyde dehydrogenase 3 family member A1)
- ALDH9A1 (aldehyde dehydrogenase 9 family member A1)
- AP1S1 (adaptor related protein complex 1 subunit sigma 1)
- APBB1 (amyloid beta precursor protein binding family B member 1)
- APEH (acylaminoacyl-peptide hydrolase)
- APOE (apolipoprotein E)
- ARHGAP35 (Rho GTPase activating protein 35)
- ARID1A (AT-rich interaction domain 1A)
- ARSD (arylsulfatase D)
- ASCL3 (achaete-scute family bHLH transcription factor 3)
- ATF1 (activating transcription factor 1)
- ATG13 (autophagy related 13)
- ATG9A (autophagy related 9A)
- ATP13A1 (ATPase 13A1)
- AURKB (aurora kinase B)
- BCL6 (BCL6 transcription repressor)
- BIRC3 (baculoviral IAP repeat containing 3)
- BLK (BLK proto-oncogene, Src family tyrosine kinase)
- BNC2 (basonuclin zinc finger protein 2)
- BRD3OS (BRD3 opposite strand)
- C1D (C1D nuclear receptor corepressor)
- C5 (complement C5)
- CA4 (carbonic anhydrase 4)
- CACNG4 (calcium voltage-gated channel auxiliary subunit gamma 4)
- CACNG5 (calcium voltage-gated channel auxiliary subunit gamma 5)
- CAPN1 (calpain 1)
- CASKIN2 (CASK interacting protein 2)
- CASP10 (caspase 10)
- CAV1 (caveolin 1)
- CAV2 (caveolin 2)
- CBFA2T2 (CBFA2/RUNX1 partner transcriptional co-repressor 2)
- CCHCR1 (coiled-coil alpha-helical rod protein 1)
- CCND1 (cyclin D1)
- CCND2 (cyclin D2)
- CCPG1 (cell cycle progression 1)
- CDC14A (cell division cycle 14A)
- CDC40 (cell division cycle 40)
- CDC42EP1 (CDC42 effector protein 1)
- CEP72 (centrosomal protein 72)
- CEP76 (centrosomal protein 76)
- CLEC4A (C-type lectin domain family 4 member A)
- CLN5 (CLN5 lysosomal BMP synthase)
- COCH (cochlin)
- COPZ2 (coat protein complex I subunit zeta 2)
- CRBN (cereblon)
- CRYGB (crystallin gamma B)
- CRYGC (crystallin gamma C)
- CYP2C9 (cytochrome P450 family 2 subfamily C member 9)
- DAPK1 (death associated protein kinase 1)
- DCAF11 (DDB1 and CUL4 associated factor 11)
- DDX4 (DEAD-box helicase 4)
- DHX9 (DExH-box helicase 9)
- DLGAP4 (DLG associated protein 4)
- DNAI2 (dynein axonemal intermediate chain 2)
- DNAJC6 (DnaJ heat shock protein family (Hsp40) member C6)
- DOCK9 (dedicator of cytokinesis 9)
- DUSP22 (dual specificity phosphatase 22)
- DUT (deoxyuridine triphosphatase)
- EDA (ectodysplasin A)
- EDEM3 (ER degradation enhancing alpha-mannosidase like protein 3)
- EFCAB11 (EF-hand calcium binding domain 11)
- EI24 (EI24 autophagy associated transmembrane protein)
- EID1 (EP300 interacting inhibitor of differentiation 1)
- EIF1AX (eukaryotic translation initiation factor 1A X-linked)
- EPAS1 (endothelial PAS domain protein 1)
- EPHB2 (EPH receptor B2)
- EPS8L1 (EPS8 signaling adaptor L1)
- ESR2 (estrogen receptor 2)
- FBXW10B (F-box and WD repeat domain containing 10B)
- FERRY3 (FERRY endosomal RAB5 effector complex subunit 3)
- FOXD2 (forkhead box D2)
- GCFC2 (GC-rich sequence DNA-binding factor 2)
- GINS2 (GINS complex subunit 2)
- GLP2R (glucagon like peptide 2 receptor)
- GPR22 (G protein-coupled receptor 22)
- GSTM1 (glutathione S-transferase mu 1)
- H2BC8 (H2B clustered histone 8)
- HDGFL3 (HDGF like 3)
- HEMK1 (HemK methyltransferase 1, mitochondrial release factors N(5)-glutamine)
- HGD (homogentisate 1,2-dioxygenase)
- HNF4A (hepatocyte nuclear factor 4 alpha)
- HNRNPH3 (heterogeneous nuclear ribonucleoprotein H3)
- HOMER2 (homer scaffold protein 2)
- HSD17B11 (hydroxysteroid 17-beta dehydrogenase 11)
- IDUA (alpha-L-iduronidase)
- IGF2R (insulin like growth factor 2 receptor)
- IGFALS (insulin like growth factor binding protein acid labile subunit)
- IL1R2 (interleukin 1 receptor type 2)
- IL27RA (interleukin 27 receptor subunit alpha)
- INTS3 (integrator complex subunit 3)
- JPT2 (Jupiter microtubule associated homolog 2)
- KIDINS220 (kinase D interacting substrate 220)
- KRT15 (keratin 15)
- KRT16 (keratin 16)
- LSM14A (LSM14A mRNA processing body assembly factor)
- MARS1 (methionyl-tRNA synthetase 1)
- MNAT1 (MNAT1 component of CDK activating kinase)
- MPC2 (mitochondrial pyruvate carrier 2)
- NALF2 (NALCN channel auxiliary factor 2)
- NARS1 (asparaginyl-tRNA synthetase 1)
- NEU2 (neuraminidase 2)
- NOSIP (nitric oxide synthase interacting protein)
- NPAS1 (neuronal PAS domain protein 1)
- NPAS2 (neuronal PAS domain protein 2)
- NPTN (neuroplastin)
- NQO2 (N-ribosyldihydronicotinamide:quinone dehydrogenase 2)
- NRG1 (neuregulin 1)
- NRP2 (neuropilin 2)
- NUDT7 (nudix hydrolase 7)
- NVL (nuclear VCP like)
- OXA1L (OXA1L mitochondrial inner membrane insertase)
- PKLR (pyruvate kinase L/R)
- PLXNA1 (plexin A1)
- POGLUT2 (protein O-glucosyltransferase 2)
- PRKAG2 (protein kinase AMP-activated non-catalytic subunit gamma 2)
- PROS1 (protein S)
- PTGDR (prostaglandin D2 receptor)
- REX1BD (required for excision 1-B domain containing)
- RNPS1 (RNA binding protein with serine rich domain 1)
- RSU1 (Ras suppressor protein 1)
- SDHAF3 (succinate dehydrogenase complex assembly factor 3)
- SHC1 (SHC adaptor protein 1)
- SLC38A6 (solute carrier family 38 member 6)
- SOX11 (SRY-box transcription factor 11)
- SPDEF (SAM pointed domain containing ETS transcription factor)
- SSTR3 (somatostatin receptor 3)
- STAMBP (STAM binding protein)
- TCF7 (transcription factor 7)
- TMEM177 (transmembrane protein 177)
- TRAPPC3 (trafficking protein particle complex subunit 3)
- TRIM13 (tripartite motif containing 13)
- VWA7 (von Willebrand factor A domain containing 7)
- XK (X-linked Kx blood group antigen, Kell and VPS13A binding protein)
- ZNF451 (zinc finger protein 451)

Down-regulated or lower (76):
ACOT7, ADAM5, AGER, ALOX12, ANKHD1, APOBEC1, ARF1, ARL1, ASCC3, ASS1, ATOSB, ATP6V1D, AURKA, B4GALT7, BACH1, BZW1, CD209, CDC16, CHRNA4, CLINT1, COBLL1, COMT, CRK, CSGALNACT2, CYP2C9,
DDO, DHRS9, DOT1L, DPP6, DTNB, EDA, EED, EIF4E2, EIF4EBP1, ETF1, FAM120A, FLNB, FXR1, GABPB1, GABRE, GABRG2, GATA3, GIP, GNA11, GP9, GPX7, GUCY1A2, GYG2, HADHA, HK1,
HLA-DMA, LDAH, LHCGR, LINC01565, LOC1720, LPGAT1, MRPL19, MTERF3, MYO1F, NIPSNAP1, NRAS, NUP93, PAFAH1B3, PPWD1, PRKACA, PTPRK, RPL39L, SHTN1, SLC25A46, SLC5A6, SMNDC1, TIMM9, TMEM267, TNIP1, TXNL4B,
UBE2L6
